# IWR-1

Organism: Homo sapiens
Source: Enrichr library Proteomics Drug Atlas 2023
Set type: proteins whose abundance changes after treatment with a compound
Resource: https://www.nature.com/articles/s41587-022-01539-0

Up-regulated or higher (143):
- ADCK1 (aarF domain containing kinase 1)
- AHNAK2 (AHNAK nucleoprotein 2)
- AMACR (alpha-methylacyl-CoA racemase)
- AMOT (angiomotin)
- AMOTL1 (angiomotin like 1)
- AMOTL2 (angiomotin like 2)
- APOBEC3G (apolipoprotein B mRNA editing enzyme catalytic subunit 3G)
- ATP5MG (ATP synthase membrane subunit g)
- ATP7B (ATPase copper transporting beta)
- AXIN1 (axin 1)
- AXIN2 (axin 2)
- B4GALNT1 (beta-1,4-N-acetyl-galactosaminyltransferase 1)
- BCL10 (BCL10 immune signaling adaptor)
- BICRA (BRD4 interacting chromatin remodeling complex associated protein)
- BLZF1 (basic leucine zipper nuclear factor 1)
- CAMSAP2 (calmodulin regulated spectrin associated protein family member 2)
- CASC3 (CASC3 exon junction complex subunit)
- CBR3 (carbonyl reductase 3)
- CC2D2A (coiled-coil and C2 domain containing 2A)
- CCDC73 (coiled-coil domain containing 73)
- CCDC85B (coiled-coil domain containing 85B)
- CD58 (CD58 molecule)
- CGNL1 (cingulin like 1)
- CHST3 (carbohydrate sulfotransferase 3)
- CLIC6 (CLIC family member 6)
- COMMD6 (COMM domain containing 6)
- CPAP (centrosome assembly and centriole elongation protein)
- CR2 (complement C3d receptor 2)
- CUX1 (cut like homeobox 1)
- CXXC5 (CXXC finger protein 5)
- DBNL (drebrin like)
- DEF8 (differentially expressed in FDCP 8 homolog)
- DENND4A (DENN domain containing 4A)
- DPP4 (dipeptidyl peptidase 4)
- DXO (decapping exoribonuclease)
- EGR1 (early growth response 1)
- EIF2B4 (eukaryotic translation initiation factor 2B subunit delta)
- FAM117B (family with sequence similarity 117 member B)
- FAM171A2 (family with sequence similarity 171 member A2)
- FHIT (fragile histidine triad diadenosine triphosphatase)
- FHL1 (four and a half LIM domains 1)
- FMNL3 (formin like 3)
- FURIN (furin, paired basic amino acid cleaving enzyme)
- GALNT13 (polypeptide N-acetylgalactosaminyltransferase 13)
- GCNT1 (glucosaminyl (N-acetyl) transferase 1)
- GGT1 (gamma-glutamyltransferase 1)
- GLCCI1 (glucocorticoid induced 1)
- HNF4A (hepatocyte nuclear factor 4 alpha)
- HRH1 (histamine receptor H1)
- IFIH1 (interferon induced with helicase C domain 1)
- IL17RA (interleukin 17 receptor A)
- INPP5E (inositol polyphosphate-5-phosphatase E)
- KDELR1 (KDEL endoplasmic reticulum protein retention receptor 1)
- KDELR3 (KDEL endoplasmic reticulum protein retention receptor 3)
- KIF13A (kinesin family member 13A)
- KIF1B (kinesin family member 1B)
- KLHL17 (kelch like family member 17)
- KMT2B (lysine methyltransferase 2B)
- LDHD (lactate dehydrogenase D)
- LIME1 (Lck interacting transmembrane adaptor 1)
- LRP6 (LDL receptor related protein 6)
- MBP (myelin basic protein)
- MCOLN3 (mucolipin TRP cation channel 3)
- MKNK2 (MAPK interacting serine/threonine kinase 2)
- MYH15 (myosin heavy chain 15)
- NIPSNAP3A (nipsnap homolog 3A)
- NLGN2 (neuroligin 2)
- NR1D2 (nuclear receptor subfamily 1 group D member 2)
- NRP1 (neuropilin 1)
- OASL (2'-5'-oligoadenylate synthetase like)
- OGG1 (8-oxoguanine DNA glycosylase)
- ONECUT2 (one cut homeobox 2)
- OSBPL2 (oxysterol binding protein like 2)
- PARS2 (prolyl-tRNA synthetase 2, mitochondrial)
- PATJ (PATJ crumbs cell polarity complex component)
- PCBD2 (pterin-4 alpha-carbinolamine dehydratase 2)
- PDE2A (phosphodiesterase 2A)
- PDZD11 (PDZ domain containing 11)
- PES1 (pescadillo ribosomal biogenesis factor 1)
- PEX19 (peroxisomal biogenesis factor 19)
- PEX26 (peroxisomal biogenesis factor 26)
- PHLDA2 (pleckstrin homology like domain family A member 2)
- PLAAT3 (phospholipase A and acyltransferase 3)
- PLAUR (plasminogen activator, urokinase receptor)
- PLEKHN1 (pleckstrin homology domain containing N1)
- PMS2 (PMS1 homolog 2, mismatch repair system component)
- PNPLA6 (patatin like domain 6, lysophospholipase)
- PPCDC (phosphopantothenoylcysteine decarboxylase)
- PPP1R3D (protein phosphatase 1 regulatory subunit 3D)
- PRF1 (perforin 1)
- PTGES (prostaglandin E synthase)
- RAB27B (RAB27B, member RAS oncogene family)
- RAET1G (retinoic acid early transcript 1G)
- RBL2 (RB transcriptional corepressor like 2)
- RETSAT (retinol saturase)
- RGS20 (regulator of G protein signaling 20)
- RNF146 (ring finger protein 146)
- RNF26 (ring finger protein 26)
- ROS1 (ROS proto-oncogene 1, receptor tyrosine kinase)
- RPL31 (ribosomal protein L31)
- RWDD3 (RWD domain containing 3)
- S100A16 (S100 calcium binding protein A16)
- SBNO2 (strawberry notch homolog 2)
- SCRN3 (secernin 3)
- SEMA3B (semaphorin 3B)
- SEMA4B (semaphorin 4B)
- SGSH (N-sulfoglucosamine sulfohydrolase)
- SH3BP2 (SH3 domain binding protein 2)
- SIGIRR (single Ig and TIR domain containing)
- SLC39A4 (solute carrier family 39 member 4)
- SNAP91 (synaptosome associated protein 91)
- SNX16 (sorting nexin 16)
- SORBS1 (sorbin and SH3 domain containing 1)
- SRPX (sushi repeat containing protein X-linked)
- SULT1A3 (sulfotransferase family 1A member 3)
- SYN1 (synapsin I)
- TEN1 (TEN1 subunit of CST complex)
- TERF1 (telomeric repeat binding factor 1)
- TIMP1 (TIMP metallopeptidase inhibitor 1)
- TINF2 (TERF1 interacting nuclear factor 2)
- TJP3 (tight junction protein 3)
- TMEM120A (transmembrane protein 120A)
- TMEM179B (transmembrane protein 179B)
- TMT1A (thiol methyltransferase 1A)
- TNKS (tankyrase)
- TPGS2 (tubulin polyglutamylase complex subunit 2)
- TRIM39 (tripartite motif containing 39)
- TRIML2 (tripartite motif family like 2)
- TUFT1 (tuftelin 1)
- UFC1 (ubiquitin-fold modifier conjugating enzyme 1)
- ULK1 (unc-51 like autophagy activating kinase 1)
- USP43 (ubiquitin specific peptidase 43)
- VGF (VGF nerve growth factor inducible)
- VMA12 (vacuolar ATPase assembly factor VMA12)
- WSB1 (WD repeat and SOCS box containing 1)
- WTIP (WT1 interacting protein)
- ZBTB45 (zinc finger and BTB domain containing 45)
- ZFAT (zinc finger and AT-hook domain containing)
- ZFPM1 (zinc finger protein, FOG family member 1)
- ZHX1 (zinc fingers and homeoboxes 1)
- ZHX2 (zinc fingers and homeoboxes 2)
- ZNF28 (zinc finger protein 28)
- ZNF618 (zinc finger protein 618)

Down-regulated or lower (145):
- AAMDC (adipogenesis associated Mth938 domain containing)
- ABCC10 (ATP binding cassette subfamily C member 10)
- ABITRAM (actin binding transcription modulator)
- ACTBL2 (actin beta like 2)
- ADGRF1 (adhesion G protein-coupled receptor F1)
- AEN (apoptosis enhancing nuclease)
- AJUBA (ajuba LIM protein)
- AKAP12 (A-kinase anchoring protein 12)
- ALDH1A2 (aldehyde dehydrogenase 1 family member A2)
- ALDH1A3 (aldehyde dehydrogenase 1 family member A3)
- ANAPC11 (anaphase promoting complex subunit 11)
- ANKRD13C (ankyrin repeat domain 13C)
- AP1S2 (adaptor related protein complex 1 subunit sigma 2)
- ARHGEF26 (Rho guanine nucleotide exchange factor 26)
- ARHGEF4 (Rho guanine nucleotide exchange factor 4)
- ARL15 (ARF like GTPase 15)
- B4GALT2 (beta-1,4-galactosyltransferase 2)
- BBS1 (Bardet-Biedl syndrome 1)
- BRD10 (bromodomain containing 10)
- BRD3 (bromodomain containing 3)
- BTBD3 (BTB domain containing 3)
- CBFA2T2 (CBFA2/RUNX1 partner transcriptional co-repressor 2)
- CCDC167 (coiled-coil domain containing 167)
- CCDC66 (coiled-coil domain containing 66)
- CCN1 (cellular communication network factor 1)
- CDK6 (cyclin dependent kinase 6)
- CHCHD4 (coiled-coil-helix-coiled-coil-helix domain containing 4)
- CLIP4 (CAP-Gly domain containing linker protein family member 4)
- CLN3 (CLN3 lysosomal/endosomal transmembrane protein, battenin)
- CLTA (clathrin light chain A)
- CMIP (c-Maf inducing protein)
- CNTNAP1 (contactin associated protein 1)
- COMMD5 (COMM domain containing 5)
- CPA4 (carboxypeptidase A4)
- CPOX (coproporphyrinogen oxidase)
- CREG1 (cellular repressor of E1A stimulated genes 1)
- CRISPLD2 (cysteine rich secretory protein LCCL domain containing 2)
- CYP1A1 (cytochrome P450 family 1 subfamily A member 1)
- DDTL (D-dopachrome tautomerase like)
- DMD (dystrophin)
- ENOX2 (ecto-NOX disulfide-thiol exchanger 2)
- EPHA4 (EPH receptor A4)
- F3 (coagulation factor III, tissue factor)
- FBXL16 (F-box and leucine rich repeat protein 16)
- FBXL2 (F-box and leucine rich repeat protein 2)
- FBXO34 (F-box protein 34)
- FGFBP1 (fibroblast growth factor binding protein 1)
- FGFR1 (fibroblast growth factor receptor 1)
- FKBP14 (FKBP prolyl isomerase 14)
- FKRP (fukutin related protein)
- FLNA (filamin A)
- FOXP1 (forkhead box P1)
- FZD3 (frizzled class receptor 3)
- GDA (guanine deaminase)
- GK5 (glycerol kinase 5)
- GLI2 (GLI family zinc finger 2)
- GRAMD2B (GRAM domain containing 2B)
- GRHL1 (grainyhead like transcription factor 1)
- H1-3 (H1.3 linker histone, cluster member)
- HAS3 (hyaluronan synthase 3)
- HBA1 (hemoglobin subunit alpha 1)
- HEMK2 (HemK methyltransferase 2, ETF1 glutamine and histone H4 lysine)
- HMGCR (3-hydroxy-3-methylglutaryl-CoA reductase)
- HMGCS1 (3-hydroxy-3-methylglutaryl-CoA synthase 1)
- HNRNPU (heterogeneous nuclear ribonucleoprotein U)
- HOMEZ (homeobox and leucine zipper encoding)
- IFT70A (intraflagellar transport 70A)
- KIF2C (kinesin family member 2C)
- M1AP (meiosis 1 associated protein)
- MAGEF1 (MAGE family member F1)
- MID2 (midline 2)
- MOB2 (MOB kinase activator 2)
- MOSPD3 (motile sperm domain containing 3)
- MTSS2 (MTSS I-BAR domain containing 2)
- MXRA7 (matrix remodeling associated 7)
- MYL9 (myosin light chain 9)
- NDST1 (N-deacetylase and N-sulfotransferase 1)
- NFE2L2 (NFE2 like bZIP transcription factor 2)
- NOLC1 (nucleolar and coiled-body phosphoprotein 1)
- NOS3 (nitric oxide synthase 3)
- NR2F2 (nuclear receptor subfamily 2 group F member 2)
- ORC6 (origin recognition complex subunit 6)
- PDE9A (phosphodiesterase 9A)
- PDP1 (pyruvate dehydrogenase phosphatase catalytic subunit 1)
- PER2 (period circadian regulator 2)
- PGPEP1 (pyroglutamyl-peptidase I)
- PIGL (phosphatidylinositol glycan anchor biosynthesis class L)
- PIM1 (Pim-1 proto-oncogene, serine/threonine kinase)
- PIP (prolactin induced protein)
- PITX1 (paired like homeodomain 1)
- PLEKHB1 (pleckstrin homology domain containing B1)
- PPP1R11 (protein phosphatase 1 regulatory inhibitor subunit 11)
- PRDM11 (PR/SET domain 11)
- PRICKLE3 (prickle planar cell polarity protein 3)
- PTRHD1 (peptidyl-tRNA hydrolase domain containing 1)
- PUM1 (pumilio RNA binding family member 1)
- RABEP2 (rabaptin, RAB GTPase binding effector protein 2)
- RALGAPA2 (Ral GTPase activating protein catalytic subunit alpha 2)
- RBMS2 (RNA binding motif single stranded interacting protein 2)
- RECK (reversion inducing cysteine rich protein with kazal motifs)
- RMDN2 (regulator of microtubule dynamics 2)
- RNF115 (ring finger protein 115)
- RPAIN (RPA interacting protein)
- RPL29 (ribosomal protein L29)
- RUNX3 (RUNX family transcription factor 3)
- SEMA7A (semaphorin 7A (JohnMiltonHagen blood group))
- SHROOM3 (shroom family member 3)
- SLC2A1 (solute carrier family 2 member 1)
- SLC35E1 (solute carrier family 35 member E1)
- SLC38A2 (solute carrier family 38 member 2)
- SLC6A8 (solute carrier family 6 member 8)
- SLX4 (SLX4 structure-specific endonuclease subunit)
- SMAD3 (SMAD family member 3)
- SMARCC2 (SWI/SNF related BAF chromatin remodeling complex subunit C2)
- SMIM19 (small integral membrane protein 19)
- SPC24 (SPC24 component of NDC80 kinetochore complex)
- SRSF8 (serine and arginine rich splicing factor 8)
- STC2 (stanniocalcin 2)
- SYTL3 (synaptotagmin like 3)
- TESK1 (testis associated actin remodelling kinase 1)
- TLCD3A (TLC domain containing 3A)
- TM2D3 (TM2 domain containing 3)
- TMEM39A (transmembrane protein 39A)
- TMEM63A (transmembrane protein 63A)
- TNFAIP1 (TNF alpha induced protein 1)
- TNFRSF12A (TNF receptor superfamily member 12A)
- TROAP (trophinin associated protein)
- TSR2 (TSR2 ribosome maturation factor)
- TUB (TUB bipartite transcription factor)
- UBE2J2 (ubiquitin conjugating enzyme E2 J2)
- UNC93B1 (unc-93B1 regulator of TLR signaling)
- WASHC3 (WASH complex subunit 3)
- XTBD1 (XRN2 binding domain containing 1)
- YAP1 (Yes1 associated transcriptional regulator)
- ZNF267 (zinc finger protein 267)
- ZNF394 (zinc finger protein 394)
- ZNF526 (zinc finger protein 526)
- ZNF57 (zinc finger protein 57)
- ZNF587B (zinc finger protein 587B)
- ZNF655 (zinc finger protein 655)
- ZNF700 (zinc finger protein 700)
- ZNF724 (zinc finger protein 724)
- ZNF76 (zinc finger protein 76)
- ZNF814 (zinc finger protein 814)
- ZNF888 (zinc finger protein 888)
